Organism: Homo sapiens
Source: Enrichr library LINCS L1000 Chem Pert
Set type: genes differentially expressed after treatment with a drug or compound
Resource: https://clue.io/

Up-regulated or higher (52):
ABL1, ADAP2, ADH5, AHR, ALDH9A1, ALMS1, AMACR, AMDHD2, APOC1, APOE, ARHGAP28, ASMTL, ATP2B1, ATXN2L, BATF, BHLHE40, CA12, CACYBP, CBFA2T2, CCL18, CCR9, CDH3, CEP68, CFAP45, CHRDL1,
CIZ1, CLEC4A, CLPX, CLTA, CLU, COL10A1, DLGAP4, DNAJB4, DSG2, DYRK1B, ENSA, ERVMER34-1, GGA2, GHR, GMNN, IL21R, MIA2, MSH6, NAXD, NOTCH1, NPRL2, PECR, STK10, USP14, ZDHHC11,
ZWINT, ZXDB

Down-regulated or lower (21):
- AKAP13 (A-kinase anchoring protein 13)
- B4GALT4 (beta-1,4-galactosyltransferase 4)
- BMAL1 (basic helix-loop-helix ARNT like 1)
- BRAP (BRCA1 associated protein)
- C6orf62 (chromosome 6 open reading frame 62)
- CDC6 (cell division cycle 6)
- CDH18 (cadherin 18)
- CDKL5 (cyclin dependent kinase like 5)
- DAXX (death domain associated protein)
- GUCY1A2 (guanylate cyclase 1 soluble subunit alpha 2)
- H2AC11 (H2A clustered histone 11)
- HYOU1 (hypoxia up-regulated 1)
- ITSN1 (intersectin 1)
- MYL9 (myosin light chain 9)
- NFX1 (nuclear transcription factor, X-box binding 1)
- NR0B2 (nuclear receptor subfamily 0 group B member 2)
- OR7E19P (olfactory receptor family 7 subfamily E member 19 pseudogene)
- PAK4 (p21 (RAC1) activated kinase 4)
- PKIG (cAMP-dependent protein kinase inhibitor gamma)
- QTGAL (queuosine-tRNA galactosyltransferase)
- TIMM17B (translocase of inner mitochondrial membrane 17B)

Gene set: CPC006 MCF7 24H-BRD-K90999434-10.0
